Ponatinib_SW 1088
Homo sapiens, Harmonizome dataset Tahoe Therapeutics Tahoe 100M Perturbation Atlas

Ponatinib perturbation in SW 1088 cell line (Tahoe Therapeutics)

Set type: drug perturbation
Association: gene-drug perturbation associations by differential expression of gene following drug perturbation
Measurement: gene expression by RNA-seq

Increased expression (100):
HSP90B1, IGFBP3, COL6A3, SOD2, FTH1, HILPDA, TGFBI, P4HA1, ERO1A, MYH9, PRELID2, HLA-B, B2M, TENT5A, FAM13A, HOOK2, SLC2A1, NDRG1, SDC4, ZNF292, PDIA3, MBNL2, LGALS3, LRRFIP1, SLC2A3,
AKAP9, LOXL2, CALR, IGF2, ZNF395, ARRDC3, SPTBN1, N4BP2L2, SUCO, HSPA5, FNIP1, ZMIZ1, SKIC3, GFPT1, COL5A2, PLEKHA2, PRRC1, EGFR, SLC39A14, UGCG, CANX, HELZ, RAB1A, PPP1CB, ZC3HAV1,
SLC6A6, PDIA4, STK4, COL5A1, PTTG1IP, TNIP1, HDLBP, ZZZ3, SSBP2, PTGES2, FLNA, COPA, DSCAM, ITM2B, NBAS, RAB8B, DNAJC25, GANAB, FHIP1A, ZNF160, PFKFB4, SEPTIN9, PPP1R12B, NFE2L1, MTHFD2,
SCARB2, ANKHD1, RINT1, CD109, CCNG2, UMAD1, PDXDC1, PHF21A, MTREX, AUH, CYLD, DDR2, VCAM1, AVL9, SEC24A, NME7, RNASE3, NRXN3, USP37, ESYT2, CD47, PUM1, PIK3C3, TFG, HLA-C

Decreased expression (100):
MT2A, GAPDH, VIM, SERPINE1, TMSB10, EXT1, F3, PSD3, CXCL8, ERRFI1, COL1A1, FN1, GLIS3, PTMA, ITGA2, MAP4K4, CALD1, PRSS23, PHLDA1, STC1, CD44, CDK6, HSP90AA1, RRBP1, CYP1B1,
HMGA2, HIPK2, MAP1B, FTL, EFNA5, MT1X, AGAP1, ANKRD11, VCL, POTEF, MED13L, SEPTIN7, CALU, DCBLD2, ENO1, TUBB, PTPN12, TPM4, RTN4, ADNP, PTK2, SEMA5A, AHNAK, CALM1, TFPI,
PDE10A, TM4SF1, RPLP1, TXNRD1, ARPC2, ITGB1, CBX3, RPL37A, CDH13, TMEM158, ASPH, PKM, NAV1, MICAL2, ZFAND3, H3-3B, NALF1, CCT6A, KAZN, PRRC2C, TPI1, TMEM165, FBXO11, MACF1, PALM2AKAP2,
RPS24, CAV1, GBE1, NAP1L1, DDX17, ANKRD12, LGALS1, TANC2, EIF3A, WNK1, SLC4A7, MEF2A, ACTG1, GNAS, SPARC, WDR26, TRIO, YWHAB, GPCPD1, HIP1, ERC2, SPRED2, FRMD4A, RAB31, NIPBL
